Gene list: formaldehyde 712 rat GSE7002 sample 3540
Species: Rattus norvegicus
Database: Enrichr library Drug Perturbations from GEO
Study: GSE7002
Set type: genes differentially expressed after treatment with a drug or compound
Resource: http://www.ncbi.nlm.nih.gov/geo/

Up-regulated or higher (238):
A1bg, A2m, A2ml1, Aass, Ablim2, Acss2, Adam7, GPR115, Afap1l2, Agtr1a, Akr1c3, Aldh1a7, Ambn, Amelx, Apod, Areg, Armcx2, Asprv1, Bcl2l15, Bex4, Bhlhe41, Bpifb4, Bpifb6, C9, Cabs1,
Calb1, Calml5, Cartpt, Catsperz, Ccnk, Cdh16, Cep57l1, Chaf1b, Chrna9, Cldn1, Cldn19, Cnfn, Cntf, Colec11, Cpeb1, Crabp2, Crct1, Cryab, Csn3, Ctnna2, Cyp26a1, Cyp2g1, Dact2, Dcdc2a, Defa5,
Defb1, Defb4, Dmkn, Dnah7, Dnajb1, Dsg1, Dsp, Dtna, Egf, Egfl6, Elf5, Elovl4, Endou, Engase, Enpp2, Ereg, Fabp5, Fgl1, Foxe1, Gabrp, Gad1, Gas2, Gdap1, Gjb2, Gjb6,
Gli1, Glrx, Gprc5a, Grhl3, Grtp1, Gstm5, Gstm5l, Hdac8, Hpd, Hs3st5, Hspb1, Htr5b, Inhbb, Ivl, Kcnb1, Kcnj1, Kcnn4, Kcns3, 9330159F19Rikl, Kif26b, Klk10, Klk8, Krt1, Krt10, Krt12,
Krt13, Krt14, Krt17, Krt24, Krt5, Krt78, Krtap13-2, Krtdap, Lama3, Lgalsl, Lifr, LOC100361349, LOC100912109, LOC246267, LOC259245, Mup4l1, LOC363306, Depp1, Rhou, LOC679551, Krt6c, Mup18, LOC691600, Lrrc32, Ly6g6c,
Lypd3, Mab21l3, Mag, Mak, Maob, Map3k7cl, Mbp, Mcub, Mgarp, Mlip, Mlxipl, Moxd1, Mpz, Muc2, Mup5, Myl11, Ndn, Nexn, Npl, Npy1r, Nr1i3, Nts, Obp2b, Olr1271, Or8g23,
Or10g1b, Or5ak25, Papss2, Pbsn, Phldb2, Pitx2, Pkp1, Plcb1, Plod2, Pmp22, Pou3f4, Prm1, Prom2, Prss27, Prx, Pycr1, Rdh12, 6430548M08Rikl, Glal, Kiaa1958, Sult6b2, C20h6orf15, C18h5orf46, Cep126, Mab21l4,
Lce3fl1, Spata46, Rgs6, Ribc1, Rnf39, Robo2, Rwdd2a, S100g, Sall1, Saxo4, Sbsn, Scgb3a1, Scn9a, Sdcbp2, Sdr16c5, Serpinb2, Serpinb3a, Sfn, Sfrp5, Slc12a4, Slc15a1, Slc15a2, Slc22a3, Slc25a35, Slc35d1,
Slc38a9, Slc9a3, Slurp1, Snrpn, Sostdc1, Sox10, Sox7, Spink5, Sprr1a, Sprr3, St6galnac6, Stbd1, Stfa3, Sult1d1, Susd2, Sval2, Tafa4, Tgm1, Them5, Tmem171, Tmprss11d, Tmsb15b2, Tnmd, Tnni1, Tnnt1,
Trim29, Trio, Ube2u, Uggt1, Ugt2a1, Unc13c, Vom2r18, Vom2r31, Vom2r40, Vom2r45, Vom2r53, Wfdc3, Wnt16

Down-regulated or lower (361):
Aard, Acta1, Actr3b, Adap2, Adgrl3, Ak1, Akr7a3, Alox15, Alx1, Angpt2, Angptl1, Angptl2, Aox1, Ap1s2, Aqp1, Arhgap25, Arhgap30, Arhgap9, Arnt, Art2b, Asgr2, Aspn, Atp6v1b1, Atp6v1g3, Atp8b1,
B3gnt2, Bcat1, Bcat2, Bglap, Bid, Blvrb, Bmper, Bsnd, C1qb, C1qc, C4a, Calcb, Calml3, Casp8, Ccdc39, Ccl2, Ccl20, Ccl3, Ccl5, Ccno, Ccr1, Ccr5, Ccr6, Ccrl2, Cd247,
Cd300a, Cd3d, Cd3e, Cd4, Cd52, Cd53, Cd69, Cd7, Cd96, Cds2, Ceacam1, Cemip2, Chad, Chek2, Chka, Chodl, Chrdl1, Cilp2, Cirbp, Ckm, Clca1, Cldn11, Clec11a, Clec4a, Clec9a,
Clic4, Cnmd, Col10a1, Col13a1, Col2a1, Col6a2, Col8a1, Col8a2, Col9a1, Colec12, Comp, Coro1a, Cox6a2, Cped1, Cpne2, Cpq, Cpxm1, Crispld2, Csf3r, Cthrc1, Ctse, Ctss, Ctsw, Cx3cl1, Cxcl10,
Cxcl11, Cxcl13, Cxcl2, Cxcr4, Cyp1b1, Cyp2e1, Cys1, Cytl1, Ddhd1, Dennd4a, Dhx58, Dnajc22, Dok1, Dpt, Dpys, Drg1, Duox2, Dusp2, Ebi3, Ect2, Egln3, Elovl5, Emg1, Emilin1, Eml2,
Eno3, Enpp6, Erbb4, Evi2a, Exoc8, F13a1, F5, Fabp4, Fabp7, Fam180a, Fam3b, Fam3d, Fap, Far1, Fcer1g, Fcgr3a, Fcmr, Fcnb, Fcrla, Fezf2, Fgl2, Fmnl1, Fmod, Fn1, Frg1,
Fxyd1, Galnt4, Gbp2, Gdf10, Gimap4, Glipr1, Gmfg, Gnai1, Golph3, Gp2, Gpr37, Gpr83, Gsr, Gzmc, Gzmm, Hapln1, Hcst, Hmx1, Hnrnph2, Hyls1, Iapp, Ibsp, Icos, Ifit2, Ifit3,
Igfbp6, Ighg1, Igsf6, Igtp, Il1b, Il1r2, Il1rn, Il2rb, Ilf2, Isg15, Itgal, Itgb3, Itgbl1, Kap, Klrb1a, Klrd1, Kmo, Laptm5, Larp6, Lat, Lcp2, LOC100359980, LOC100363014, LOC100909539, LOC103691735,
LOC100910973, Clec3b, LOC100912470, Lypd8l1, LOC290071, LOC363715, LOC366772, Klra17, LOC500013, Samd9l, Lcnl, LOC683463, LOC685111, LOC686380, LOC686862, LOC687839, LOC689298, Myo15b, Saal1, Loxl1, Lpcat4, Lpxn, Ltb, Ly6c, Lyve1,
Mamdc2, Mb, Mfap4, Ifgga2l1, Mmp13, Mnda, Mpeg1, Mta2, Muc5ac, Mxra8, Myl1, Napsa, Ncam2, Nfe2, Nipsnap2, Nkain3, Nkg7, Npy, Nrm, Oas1a, Oga, Or7a38c, Or2b2, Ooep, Pamr1,
Papolg, Pcolce, Pcolce2, Pdgfd, Pdgfrl, Pdpk1, Pf4, Pfn1, Phex, Pik3c2g, Pik3r1, Pla2g10, Pla2g2a, Plac9, Plat, Plcg2, Plek, Plscr2, Podnl1, Ppat, Ppic, Ppm1a, Ppp4c, Prkacb, Proser1,
Prrx1, Psmb8, Psmb9, Ptgis, Ptprc, Ptprcap, Rap2b, Rassf5, Reg3a, Reg3b, Reln, Resp18, Rftn2, Ecrg4, C2h4orf46, RGD1565629, Rgs1, Rhoh, Ripk2, Ripply1, Rnf113a1, Rnf6, Rsbn1l, RT1-Bb, RT1-Db1,
RT1-N3, RT1-T24-3, S100a13, S100a4, Sall2, Scara5, Scd, Scin, Sectm1b, Sell, Serpinb6b, Sf3b5, Sgpl1, Sh2d1a, Siglecf, Sit1, Sla, Slc30a1, Slc39a8, Slc40a1, Slc5a1, Slc6a6, Slfn3, Slfn9,
Slfn2, Slpi, Snx10, Socs2, Sp110, Srgn, Srpx2, St3gal4, Stk25, Sts, Sun2, Swi5, Tapbp, Tbc1d10c, Tcap, Thbs2, Thbs4, Thy1, Tlr2, Tlr4, Tmed5, Tmem119, Tmem213, Tmem63b, Tnfrsf11a,
Top1mt, Twist1, Tyrobp, Ubd, Usp18, Uts2r, Wfdc18, Xcl1, Zcchc8, Zdhhc19, Zbtb18, Zfp62
